CRCGN016_MCF10A.WT.HP_24H:O11
Homo sapiens, Harmonizome dataset Carcinogenome Chemical Perturbation Carcinogenicity Signatures

estrone 34.05 um perturbation at 24 h in MCF10A.WT.HP (Carcinogenome)

Set type: small molecule perturbation
Association: gene-small molecule perturbation associations by differential expression of gene following small molecule perturbation
Measurement: gene expression by L1000 assay

Increased expression (20):
CXCL2, STK10, ADGRE5, SMIM40, CHMP6, AGR2, THAP11, COMP, CADM1, EPHB2, SYNGAP1, JADE3, KAT6B, MKNK1, CCP110, SGCB, DHRS2, NDE1, SEC24C, HSD11B2

Decreased expression (19):
BASP1, TES, SGK1, KRT14, CCDC86, LDHD, DERA, ENOPH1, SLC7A5, G3BP1, SCYL3, TXNDC9, PCNA, CDH15, MELK, C2CD5, CLIP1, KRT5, KRT16
